Organism: Homo sapiens
Source: Enrichr library LINCS L1000 Chem Pert
Set type: genes differentially expressed after treatment with a drug or compound
Resource: https://clue.io/

Up-regulated or higher (7):
- INPP4B (inositol polyphosphate-4-phosphatase type II B)
- ACSL5 (acyl-CoA synthetase long chain family member 5)
- ADO (2-aminoethanethiol dioxygenase)
- CFB (complement factor B)
- MXRA5 (matrix remodeling associated 5)
- HDAC9 (histone deacetylase 9)
- C3 (complement C3)

Down-regulated or lower (14):
HMOX1, ID3, PXDN, TIPARP, PLOD2, BNIP3L, PEG3, MPO, CYP1B1, TFPI, CAV2, SERPINE1, CD59, RPS11

Set: LJP009 A549 24H-SYK-inhibitor-3.33
